Organism: Homo sapiens
Source: Enrichr library LINCS L1000 CRISPR KO Consensus Sigs
Set type: genes differentially expressed after knockdown, knockout, mutation or overexpression of the named gene
Resource: https://maayanlab.cloud/sigcom-lincs/#/Download

Up-regulated or higher (246):
RETREG3, DHTKD1, F2RL1, GOLM1, DET1, CETN2, F2R, PFDN5, MECOM, NME5, AKR7A2, TM7SF2, MT1G, TMEM168, ID4, TMOD1, TMX4, GSS, ADH5, DNMBP, SCGB1A1, LSM2, TKTL1, PBLD, IPO13,
GLDC, APPBP2, SLC15A2, PCGF2, ELF3, EIF1AY, UGCG, FAR2, FAM171A1, ALDH2, SFRP1, ELOVL6, SEC14L2, SRGN, RAMP1, ELOVL5, BNIP3L, SERPINE2, HS2ST1, TSPAN7, TMEM106B, BMPR1A, MT1HL1, CFI, ST6GAL1,
SLC35A5, NETO2, ALDH6A1, PIK3R1, KIFAP3, SHROOM2, PLCB1, RPS5, KANK2, GLOD4, ARG1, UPK1B, WASHC4, EYA2, AMMECR1, HSD17B12, GLO1, PPA2, TUBA1A, GPX7, PENK, IFI6, BBOF1, BPIFA1, MT1X,
CDCA4, DIP2C, NIPSNAP2, PRKCB, BCHE, CCL20, KRCC1, LEPR, MEIS1, IQCK, SATB2, JPT2, HSDL2, EXTL2, DDAH2, MGP, HSD17B4, CYP1B1, TMEM231, CES1, CA12, IGFBP5, TREM1, SH3YL1, OLFM4,
MT1H, ENO2, RAC2, KYNU, TACSTD2, CCNA1, DLGAP5, ALDH9A1, GNAS, SPRED2, PAPSS1, P4HA1, TXN, ATP2B4, EEF1B2, ANXA6, MRTFB, BDH2, ALDH3A1, CPM, LTA4H, KLHDC2, ECI2, GALNT10, ST3GAL6,
ZDHHC6, SLC30A9, HBB, GSTO1, ICAM2, PORCN, LANCL1, CRYL1, ALAD, CLEC11A, ARL3, MIOS, ANXA4, SKP1, PPP3CA, PNMA1, AK4, PCYOX1L, NT5E, GAPDH, CD200, ELK3, CUEDC1, PPP3CB, PRAF2,
GSTM3, MT1M, IGFBP2, IFIT5, PHACTR1, ARMCX6, ZNF606, HS3ST1, ALDH4A1, CRIP2, DIRAS3, ALDH1A3, MSMO1, TGM2, DEFB1, POLE2, AQP3, UCHL1, RGS10, F8, AGA, TFPI, IDH1, NPY, MLF1,
HMGCR, SLC37A4, PRPF4, IDH2, RDH11, LTBP1, RBP1, VTCN1, WFDC2, EMX2, SHLD2, ALDH7A1, CYP4F3, BPHL, INSIG1, DDIT4, ZBTB18, TIPRL, PRAME, LRIG1, STOM, LAMC2, GCA, DDX3Y, DEFA4,
STK38L, MT1E, ERG28, PRDX3, IL33, CSRP1, HMGB3, KCNJ15, FKBP3, RRAGA, HPF1, CKB, BNIP3, ENPP4, MAOA, SLCO1B3, ZNF443, SCRG1, PBX1, TSPAN6, ERLIN1, SP3, ATXN1, MT1F, RPS4Y1,
SRPX, NIT2, SLC3A1, DPEP1, DCXR, GLUD1, SERPINB6, TNFAIP8, MAMLD1, PLGRKT, HOPX, AKR1C3, CDC42EP3, AOC1, SSX2IP, HAL, KDM5D, CTSG, TDRD7, LBH, PTX3

Down-regulated or lower (244):
ABHD3 ACADVL ACTA1 ADAMDEC1 ADH1B ADM AEBP1 AKAP17A AKAP8 AMDHD2 AMOTL2 AP3D1 ARHGAP44 ARL14 ARNT2 ASNS ASPN ATF3 AURKB AZGP1 BEX4 BHLHE41 BID BMP2 BMP4
C1QA C1QB C3 CA2 CACNA2D2 CADM1 CCDC86 CCL8 CCN1 CCN2 CCN3 CCNL1 CD163 CD36 CD40 CD55 CDC42EP1 CDV3 CGA CHAC1 CHORDC1 CILP CLEC2B CLU COL10A1
COL11A1 COL16A1 COMP CPB1 CPE CPVL CST1 CX3CR1 CXCL10 CXCL13 CXCL9 DCN DDX3X DHRS2 DMTF1 DNAJA3 DNAJC2 DOCK9 DSE ECM2 EDNRB EEF1A2 EGR2 EIF1AX ENPP2
EPB41L3 FBLN2 FCER1A FGF9 FGL2 FILIP1L FLT1 FOXF2 FOXO1 FRY FSD1 GAB2 GABRE GAL GASK1B GBP1 GBP2 GCG GCH1 GOLGA8A GPNMB GREM1 HK2 HLA-DPA1 HMOX1
HSPA1A HSPA6 HSPA8 HSPA9 HSPB8 HSPH1 IDO1 IFRD1 IFRD2 IKBKE IL1R2 IL32 IL6 INSR IRS2 JMJD6 KLF4 KRAS KRT18 KRT20 L1CAM LCK LEF1 LGALS4 LOXL2
LPIN1 LRRC15 LUM LY96 MAGEA1 MAGEA12 MAP7 MFAP5 MMP2 MMP3 MRPS30 MTCL1 MTUS1 MUC2 MXRA7 MYH9 MYL9 NELL2 NR4A1 NR4A2 NTRK2 OMD OXA1L P2RX5 PAK1
PCSK6 PDE4DIP PDGFD PDGFRL PDHX PDK4 PDZK1IP1 PEA15 PEG3 PILRB PIP PLA2G4A PLCXD1 PLEKHM1 PLK2 PLXNB2 PLXNC1 PLXND1 PMP22 PON3 POU2AF1 PPFIA1 PPFIBP2 PPP1R15A PTGER4
PTK2 PTPRM PXDC1 PXDN RAB11FIP1 RAB7A RAP1GAP2 RET RFTN1 RGCC RGS13 RGS16 RGS5 RHOBTB3 RNF128 ROBO1 RTN2 RUNX3 RYR1 S100A10 S100A7 SEMA6A SERPINA1 SERPING1 SGCE
SGK1 SHC1 SIK1 SIRT3 SLC31A2 SLC38A1 SLC39A14 SLC7A11 SLC7A5 SLCO4A1 SMCO4 SNAI2 SPINK4 SPINT1 SPRY2 STC2 SUPV3L1 SYNGR3 TAGLN TBX3 TCP1 TCTA TENM3 TENT4A TF
TFAP2C TFF1 TIMM13 TIMM17B TLR4 TM4SF1 TMEM176B TMEM243 TNFAIP6 TNNC1 TNNT1 TOX3 TPM2 TRIB3 TRIM36 TSPAN8 TUFT1 VAMP1 ZNF395

Gene set: MCM4
